Organism: Homo sapiens
Source: Enrichr library LINCS L1000 Chem Pert
Set type: genes differentially expressed after treatment with a drug or compound
Resource: https://clue.io/

Up-regulated or higher (53):
- MTMR7 (myotubularin related protein 7)
- ETV2 (ETS variant transcription factor 2)
- RAB3GAP2 (RAB3 GTPase activating non-catalytic protein subunit 2)
- DNAH3 (dynein axonemal heavy chain 3)
- PTPRC (protein tyrosine phosphatase receptor type C)
- COPS8 (COP9 signalosome subunit 8)
- CPNE6 (copine 6)
- BBIP1 (BBSome interacting protein 1)
- DBH (dopamine beta-hydroxylase)
- CDKN2A (cyclin dependent kinase inhibitor 2A)
- WWC2 (WW and C2 domain containing 2)
- H2AX (H2A.X variant histone)
- GRK6 (G protein-coupled receptor kinase 6)
- NOP14-AS1 (NOP14 antisense RNA 1)
- APBA1 (amyloid beta precursor protein binding family A member 1)
- DR1 (down-regulator of transcription 1)
- HFE (homeostatic iron regulator)
- RASA1 (RAS p21 protein activator 1)
- NBR1 (NBR1 autophagy cargo receptor)
- MAP2K2 (mitogen-activated protein kinase kinase 2)
- DST (dystonin)
- C10orf95 (chromosome 10 open reading frame 95)
- TEDC2 (tubulin epsilon and delta complex 2)
- BAX (BCL2 associated X, apoptosis regulator)
- GJB5 (gap junction protein beta 5)
- COL1A1 (collagen type I alpha 1 chain)
- ALDH3A2 (aldehyde dehydrogenase 3 family member A2)
- ATAD2 (ATPase family AAA domain containing 2)
- ARHGAP6 (Rho GTPase activating protein 6)
- MEIS3P1 (Meis homeobox 3 pseudogene 1)
- CA5BP1 (carbonic anhydrase 5B pseudogene 1)
- NFIB (nuclear factor I B)
- BCL6 (BCL6 transcription repressor)
- CYP51A1 (cytochrome P450 family 51 subfamily A member 1)
- VCAM1 (vascular cell adhesion molecule 1)
- BMP15 (bone morphogenetic protein 15)
- COPZ2 (coat protein complex I subunit zeta 2)
- DLGAP1 (DLG associated protein 1)
- CNPPD1 (cyclin Pas1/PHO80 domain containing 1)
- FSHB (follicle stimulating hormone subunit beta)
- SLC17A7 (solute carrier family 17 member 7)
- CCNA2 (cyclin A2)
- CDO1 (cysteine dioxygenase type 1)
- NCR3 (natural cytotoxicity triggering receptor 3)
- GHR (growth hormone receptor)
- B9D2 (B9 domain containing 2)
- ALDH18A1 (aldehyde dehydrogenase 18 family member A1)
- CCNA1 (cyclin A1)
- CRH (corticotropin releasing hormone)
- LEPR (leptin receptor)
- EMC7 (ER membrane protein complex subunit 7)
- APOOL (apolipoprotein O like)
- GZMK (granzyme K)

Down-regulated or lower (54):
AASDHPPT, ARHGAP25, ARHGAP32, ATP2B3, ATP6V0C, ATP9A, B3GNT1, BECN1, CALM1, CALML3, CALY, CASP1, CCHCR1, CCL5, CHD3, CMKLR1, CTNND1, CTSD, CYP2A7P1, DAXX, DBP, DIMT1, DNAJC4, FBXO11, FOXM1,
GNPDA1, GPR161, HADH, HLA-DMA, HNRNPDL, HOXD10, JADE2, JMJD6, KLF9, MACF1, METRN, MNAT1, MOG, NOP14-AS1, NUSAP1, OXA1L, PHGDH, POLD4, PRDX6, PTPRK, RAB3GAP1, RNMT, SLF2, SMNDC1, TMCO1,
TRAPPC6A, TSPAN3, UBE2L6, USP14

Gene set: CPC012 MCF7 6H-s1030-10.0
